syrosingopine
Homo sapiens, DSigDB

Evidence: expression signature from Connectivity Map microarrays

Down in HL60 cells (3):
EFR3A, HNRNPA3, IRAK3

Up in HL60 cells (6):
INHBA, NR4A3, THBS1, AXL, NR4A2, CD86

Down in MCF7 cells (16):
CXCL12 SFPQ INTS7 DNAJA1 SRSF6 SULF1 RET IL17RB IMP3 MEPCE CCNE2 RBM12 ZNF652 PGCKA1 GINS4 BCL2

Up in MCF7 cells (48):
AMOTL2, ARMC8, ATF3, BBX, BHLHE40, BNIP3L, CCNG2, CD55, CHAC1, CYP1A1, DBP, DDIT3, DDIT4, EGR1, GABARAPL1, GABARAPL3, GDF15, GRB10, GTPBP2, HMGCS1, INHBE, INSIG1, KDM3A, KLF9, KLHL24,
LARP6, LPIN1, MAFF, MTSS1, N4BP2L2, NFIL3, NUPR1, OPTN, PCK2, PMAIP1, PPFIA1, PRPH, PRSS8, SAT1, SCD, SLC7A11, ST3GAL5, SYNGR3, TMT1A, TXNIP, VEGFA, WSB1, YPEL5

Down in PC3 cells (22):
ATF5, CCN2, CHURC1-FNTB, CYP1B1, FNTB, G0S2, INHBB, INTS7, KEAP1, MEPCE, POLR1C, POLR1G, PRP4K, SAFB2, SMAD6, ST7, ST7-OT3, SYNM, TRAPPC12, TSEN2, TUBGCP3, YLPM1

Up in PC3 cells (66):
- JUND (JunD proto-oncogene, AP-1 transcription factor subunit)
- HMOX1 (heme oxygenase 1)
- PLA2G4A (phospholipase A2 group IVA)
- ETS2 (ETS proto-oncogene 2, transcription factor)
- ABCA1 (ATP binding cassette subfamily A member 1)
- INSIG1 (insulin induced gene 1)
- PMAIP1 (phorbol-12-myristate-13-acetate-induced protein 1)
- LARP6 (La ribonucleoprotein 6, translational regulator)
- KLF5 (KLF transcription factor 5)
- S100P (S100 calcium binding protein P)
- CBLB (Cbl proto-oncogene B)
- SLC4A7 (solute carrier family 4 member 7)
- SCD (stearoyl-CoA desaturase)
- INHBA (inhibin subunit beta A)
- CXCL3 (C-X-C motif chemokine ligand 3)
- TNFSF15 (TNF superfamily member 15)
- PJA2 (praja ring finger ubiquitin ligase 2)
- LIF (LIF interleukin 6 family cytokine)
- KDM5B (lysine demethylase 5B)
- CCNG2 (cyclin G2)
- DDIT3 (DNA damage inducible transcript 3)
- ARMC8 (armadillo repeat containing 8)
- DDIT4 (DNA damage inducible transcript 4)
- GALNT12 (polypeptide N-acetylgalactosaminyltransferase 12)
- PTGES (prostaglandin E synthase)
- IL6 (interleukin 6)
- BTG3 (BTG anti-proliferation factor 3)
- ELF3 (E74 like ETS transcription factor 3)
- GPRC5A (G protein-coupled receptor class C group 5 member A)
- HERPUD1 (homocysteine inducible ER protein with ubiquitin like domain 1)
- BCL3 (BCL3 transcription coactivator)
- TMEM50B (transmembrane protein 50B)
- ATP2B1 (ATPase plasma membrane Ca2+ transporting 1)
- NDRG1 (N-myc downstream regulated 1)
- RNASE4 (ribonuclease A family member 4)
- AQP3 (aquaporin 3 (Gill blood group))
- ASNS (asparagine synthetase (glutamine-hydrolyzing))
- CXCL2 (C-X-C motif chemokine ligand 2)
- MXI1 (MAX interactor 1, dimerization protein)
- CTDSP2 (CTD small phosphatase 2)
- BHLHE40 (basic helix-loop-helix family member e40)
- FGFBP1 (fibroblast growth factor binding protein 1)
- STC1 (stanniocalcin 1)
- MAP7 (microtubule associated protein 7)
- CD55 (CD55 molecule (Cromer blood group))
- GRB10 (growth factor receptor bound protein 10)
- CTH (cystathionine gamma-lyase)
- PTGS2 (prostaglandin-endoperoxide synthase 2)
- CXCL8 (C-X-C motif chemokine ligand 8)
- TRIB3 (tribbles pseudokinase 3)
- HSPA5 (heat shock protein family A (Hsp70) member 5)
- NFIL3 (nuclear factor, interleukin 3 regulated)
- DNAJB9 (DnaJ heat shock protein family (Hsp40) member B9)
- PCK2 (phosphoenolpyruvate carboxykinase 2, mitochondrial)
- SMOX (spermine oxidase)
- ZMYM2 (zinc finger MYM-type containing 2)
- DUSP1 (dual specificity phosphatase 1)
- CXCL6 (C-X-C motif chemokine ligand 6)
- FOSL2 (FOS like 2, AP-1 transcription factor subunit)
- WSB1 (WD repeat and SOCS box containing 1)
- CDKN1C (cyclin dependent kinase inhibitor 1C)
- AKAP12 (A-kinase anchoring protein 12)
- HEY1 (hes related family bHLH transcription factor with YRPW motif 1)
- FLRT3 (fibronectin leucine rich transmembrane protein 3)
- ADAMTS1 (ADAM metallopeptidase with thrombospondin type 1 motif 1)
- CLDN8 (claudin 8)
